Organism: Homo sapiens
Source: Harmonizome dataset NIBR DRUG-seq U2OS MoA Box Gene Expression Profiles
Set type: drug perturbation
Association: gene-drug perturbation associations by differential expression of gene following drug perturbation
Measurement: gene expression by RNA-seq

Increased expression (6):
- RPL28 (ribosomal protein L28)
- PPDPF (pancreatic progenitor cell differentiation and proliferation factor)
- RPL35 (ribosomal protein L35)
- C19orf33 (chromosome 19 open reading frame 33)
- RPL36 (ribosomal protein L36)
- LGALS1 (galectin 1)

Set: AF-06-ME04_1uM
Dose=1uM, Tecalcet, Calcium-Sensing Receptor (CaSR) Agonists targeting CASR (Novartis, 158797)
Link: https://pubchem.ncbi.nlm.nih.gov/compound/158797
